Organism: Mus musculus
Source: Enrichr library HDSigDB Mouse 2021
Set type: gene signatures collected for Huntington's disease research
Resource: https://www.hdinhd.org/

Genes (820):
Atp6v1a, Kpna1, Fasn, Zc3hav1l, Setx, Nbas, Trappc11, Zbtb6, Spag9, Pak2, Rfc1, Sfmbt1, Ash1l, Med13, Hcfc1, Ap2a2, Pik3ca, Dcaf7, Crot, Rab43, Bace1, Serac1, Oxsm, Rab3gap2, Cdyl,
Cmtm4, Dop1a, Cdc42bpa, Ncapg2, Rp2, Dennd5a, Cyth3, Appl1, Insig2, Synj1, Myo9b, Elmod2, Washc4, Stim1, Erlin2, Sacm1l, Esco1, Ercc6l2, Ctdspl2, Kif24, Pik3c3, Caprin1, Ppp4r1, Hivep1, Tnpo1,
Mast2, Bmpr2, Rcan3, Mtmr9, Itfg1, Slf2, Anln, Dnmt1, Cdk12, Map1a, Pacs2, Samd8, Uba1, Cul4b, Wdfy3, Myo5a, Fkbp15, Myo6, Ly75, Alg10, Med13l, Wdr33, Polr3b, Icmt, Xpo7,
Faxc, Reep3, Mtmr12, Cnot1, Pigq, Mbnl3, Mcm9, Kdm5c, Ctdsp2, Atrn, Zbed4, Cbx5, Tut4, Jmjd1c, Anapc1, Adnp2, Sft2d2, Eif4g2, Inppl1, Tbc1d1, Tnrc6c, Hectd4, Acaca, Mtmr4, Epn2,
Dock9, Sptan1, Atm, Flnc, Eea1, Usp34, Myo18a, Irgq, Abl2, Kdm2a, Klhdc10, Htt, Abhd5, Ddb1, Socs7, Aplp2, Osbpl8, Trappc10, Ep300, Plekha8, Smarcc1, Arhgef11, Uggt1, Pard3b, Lyst,
Chd9, Hip1, Prkacb, Pds5a, Mier1, Hmbox1, Ipo9, Pkp4, Fam168b, Itsn2, Pip4k2b, Stat6, Kat2b, Fubp3, Ccny, Rab31, Tpp2, Frs2, Knl1, Tmed8, Ranbp2, Uevld, Abcb7, Ddhd2, Exoc2,
Dpy19l4, Slc36a4, Ccdc186, Slk, Tubgcp6, Chml, Atp7a, Azin1, Dag1, Fam20b, Myof, Rps6ka2, Eif2ak3, Prrg4, Cul5, Vps13c, Bbs9, St7l, Suz12, Pik3cb, Fancm, Arhgap12, Uhmk1, Ckap5, Cdan1,
Xpr1, Itpripl2, Prpf4, Crkl, Abca2, Dync1h1, Golga3, Gls, Tbc1d15, Clasp1, Slc71a2, Nemp1, Zc3h7b, Zdhhc5, Man1b1, Slc30a4, Rapgef6, Farp2, Psme4, Nup98, Pofut1, Nup153, Dip2c, Mims1, Kif3c,
Ubap2l, Arnt, Kdm5a, Tlr4, Arrb1, Hipk3, Kif13b, Cemip2, Topbp1, Trim37, Snx27, Luzp1, Slc12a6, Agl, Ncoa3, Adam10, Aar2, Ptprf, Mecp2, Bcr, Pcyox1, Lrp1, Dip2a, Arhgap21, Cab39,
Gpd1l, Mindy2, Atxn1l, Chmp4c, Opa1, Mob1a, Ankhd1, Dennd4c, Ncor1, Usp38, Aco1, Tiam1, Galnt1, Mtor, Ap1b1, Ulk2, Rbm15b, Kntc1, Kidins220, Ankrd52, Esyt2, Lpgat1, Ptk2, Dock1, Dcbld2,
Rptor, Garre1, Phkb, Sacs, Vps13b, Wdr7, Abca5, Ube3c, Arhgef5, Kif1b, Bach1, Mtmr1, Baz2a, Ccdc93, Slc25a46, Wdr62, Ptpn21, Rock2, Cyfip1, Afdn, Fzd6, Mtr, Gnpat, Nsd1, Usp9x,
Kctd20, Tsc1, Trrap, Nhlrc2, Nf2, Uggt2, Gxylt1, Cand1, Hdac6, Cert1, Trip12, Abhd2, Zcchc14, Slc35g1, Parg, Eri1, Atp13a3, Pdpr, Qser1, Ogfod1, Zbtb33, Oga, Nr2c2, Spen, Manba,
Washc5, Mtmr6, Otud4, Gbe1, Sh3rf1, Xpo1, Igf2r, Sec16a, Snx30, Rps6ka3, Rbsn, Ncoa6, Ubn1, Fbn1, Lig3, Epb41, Rasal2, Usp32, Pole, Atp2b1, Efr3a, Med14, Arih1, Nsd2, Ago1,
Klhl20, Itch, Phf8, Nek1, Casp8ap2, Cacul1, Sbno1, Tlk1, Ppp6r3, Peak1, Fem1b, Ncoa2, Fam91a1, Polr2a, Pcnt, Depdc5, Ndst1, Shtn1, Zdhhc2, Pcdhgc3, Ddx6, Tgfbrap1, Snrnp200, Ncapd2, Zc3h12c,
Lmtk2, Haus6, Tnks, Ncapd3, Cep350, Pdcd6ip, B4galt6, Klhl9, Nedd1, Tcf24, Tjp1, Cep170, Tns3, Adam17, Usp45, Jade1, Ralgapa2, Fam120a, Me2, Ubqln1, Syne3, Pggt1b, Cplane1, Avl9, Crk,
Fbxw11, Copa, Nt5dc3, Amotl1, Akap11, Usp54, Cdkl2, Hipk1, Aph1b, Ets1, Dpp8, Agps, Fndc3b, Kpna6, Ptpn11, Klhl11, Sun1, Coa5, Bcor, Gabpb2, Tox4, Gosr1, Tmem127, Elp1, Chm,
Hdlbp, Larp4, Taf1, Prrc2b, Txndc16, Spidr, Arhgap31, Tbc1d8b, Ino80d, Stard4, Atad2, Vps13d, Wdr81, Ddi2, Ticrr, Adcy9, Ubr7, Trpc4ap, Fermt2, Msl3, Nf1, Lmbrd2, Atp9b, Wdr48, Lrig2,
Asxl2, Kif3b, Pld1, Usp24, Ythdc2, Eaf1, Atp6v0a2, Slc41a2, Arhgap35, Rab3gap1, Vps41, Pum2, Atg2b, Zhx3, Bbx, Clcn3, Dock7, Arfgef2, Rpa1, Vkorc1l1, Utrn, Nipbl, Zhx1, Lamc1, Herc2,
Vps35, Galc, Hipk2, Scaf8, Ankib1, Tubgcp5, Cdc50a, Slain2, Flnb, Ints3, Pank3, Dnajc5, Strn, Zfyve16, Pds5b, Notch2, Ttf2, Ptbp3, Slc9a6, Srcap, Erc1, Plekhg3, Insr, Arhgef12, Atp11a,
Clec16a, Atrnl1, Usf3, Hspa13, Xpnpep3, Crybg3, Mon2, Nckap1, Jak2, Itga3, Cdon, Limd1, Edem3, Kif16b, Zxdc, Parva, Ubr1, Rubcn, Tigar, Mtcl2, Lrrk2, Myo1c, Vcpip1, Pygb, Specc1l,
Rreb1, Stk24, Aldh3a2, Nek7, Dip2b, Mbtps1, Als2, Gapvd1, Myh10, Itga6, Dlg5, Syne1, Wnk1, Cpd, Rif1, Gpam, Septin8, Fancd2, Smad4, Irs1, Zfp957, Glce, Tmem245, Hectd1, Taok1,
Cds2, Ranbp17, Rprd2, Ibtk, Nploc4, Ralgapb, Exoc6b, Uso1, Camsap2, Add3, Plagl2, Heatr5a, Atl3, Nup160, Vps8, Chd8, Akt3, Abcc5, Il1rap, Ubr4, Arid1b, Akap12, Rab11fip3, Lrp12, Chp1,
Pafah1b1, Dock5, Ppm1l, Pcyt1a, Psmd2, Arfgef1, Tnks2, Pkd1, Huwe1, Antxr2, Atp2a2, Gak, Eftud2, Oxsr1, Ptpn3, Tmem131, Fam171b, Tstd2, Mtmr3, Cstf2, Rc3h1, Tada2b, Kif5b, Wwp1, Nin,
Phf3, Slc39a9, Ppfia1, Sbf2, Sbf1, Ppip5k1, Sptbn1, Gas2l3, Ube3b, Jmy, Zmym4, Zdhhc21, Ahnak, Lcor, Camsap1, Tep1, Dhx9, Prkaa1, Map3k3, Stx17, Ubr5, Sos2, Dusp11, Rlf, Dmxl1,
Eif4ebp2, Hif1an, Synrg, Dicer1, Slc60a1, Npat, Ap2b1, Ankrd26, Ston1, Marchf6, Cep128, Ecpas, Tnrc6b, Dennd5b, Aff1, Virma, Scyl2, Tln1, Etv3, Ap4e1, Mfap3, Mtmr2, Baz1b, Ankrd44, Pcm1,
Dennd4a, Glt8d2, Ube3a, Cpne3, Dsp, Macf1, Kif14, Flna, Cltc, Dgkd, Ccne2, Fam120c, Fzd5, Mapk14, Uba2, Mpdz, Ano6, Rbm41, Cerk, Aff4, Rad54l2, Loxl4, Tbc1d9, Gabpa, Gnl3l,
Snx19, Gfpt1, Nphp1, Cgnl1, Neo1, Smchd1, Epg5, Cpsf6, Usp31, Pdpk1, Pi4ka, Socs4, Bcl2l13, Pdzd8, Celf1, Rabgap1, Btbd7, Sel1l, Gtf3c4, Nbea, Ep400, Iqgap1, Kif11, Fbxo38, Map3k7,
Tbc1d14, Add1, Gsk3b, Itpr3, Taf2, Rapgef1, Fnip1, Rab5b, Lpin2, Clcn5, Glyr1, Eif4b, Man1a2, Osbpl11, Heatr5b, Rcor1, Rpgrip1l, Nfrkb, Fbxo10, Paip2b, C2cd3, Nynrin, Tfdp2, Dst, Ctr9,
Adcy3, Xpo5, Bahcc1, Pitpnb, Chd4, Plxnb2, Arhgef17, Ahctf1, Map3k1, Patj, Cdk13, Pard3, Otud7b, Gbf1, Gpalpp1, Ric1, Senp1, Glg1, Kif13a, Pola1, Clock, Apc, Pkn2, Cep104, Secisbp2l,
Usp6nl, Vwa8, Xrn1, Prpf8, Nsd3, Edem1, Dcaf1, Slx4, Nek9, F8, Dysf, Ago2, Ahi1, Specc1, Pou2f1, Tet3, Zyg11b, Fryl, Tbc1d20, Bptf, Gcc1, Setd7, Serinc5, Espl1, Dstyk,
Ankrd17, Sgpl1, Wdr47, Zzef1, Atp10d, Zfp91, Plxna2, Bpnt2, Trappc8, Aqr, Birc6, Tanc1, Itgb1, Xrn2, Rbl1, Mcm2, Sh3pxd2a, Prr14l, Kpnb1, Clint1, Arsb, Lrba, Ttbk2, Abca3, Pik3c2a,
Pbrm1, Scaper, Phc3, Ube4b, Mrtfb, Zik1, Spg11, Dnajc13, C1galt1, Sorbs1, Map3k2, Trpm7, Ubxn2a, Arid2, Kank1, Bdp1, Mideas, Prkd3, Herc1, Stag2, Kat6a, Lin54, Pptc7, Iqgap3, Alms1,
Tbcd, Rap1gds1, Bcorl1, Itsn1, Ncoa1, Arhgap5, Kdm3b, Syne2, Chd1, Gtf3c3, Stag1, Ptgfrn, Nup205, Aak1, Ltn1, Smcr8, Hs2st1, Elf4, Ddr2, Tmppe

Gene list: Genes Down-Regulated In Nicotinamide Treated STHdhQ111 Vs Control GSE129143
Study: GSE129143
